# oseltamivir-phosphate

Organism: Homo sapiens
Source: Harmonizome dataset LINCS L1000 CMAP Chemical Perturbation Consensus Signatures
Set type: small molecule perturbation
Association: gene-small molecule associations by differential expression of gene following small molecule perturbation
Measurement: gene expression by L1000 assay

Increased expression (244):
CASP10, HERC6, PAX8, DUOX2, FGFR4, USP18, MX2, RIGI, TIAM1, SSUH2, RPRM, COXFA4L2, IKBKE, PPARG, CD36, TPMT, NELL2, MARCHF3, TSHR, KCNJ16, RETREG1, CNTNAP2, FABP3, TMPRSS5, CCHCR1,
DCLRE1C, SHFL, RSAD2, ACVR1B, SVIL, KRT31, SHMT1, SAMD9, SMPX, IFIT1, LGALS9, DIPK1A, WWC1, SLCO3A1, ACYP1, GTPBP2, NUSAP1, UCP2, TGS1, KIF20A, RNASEL, TEAD4, CSNK1A1, AQP3, PKIA,
RGS5, LSM5, MEOX1, GPRC5C, COL15A1, SDC2, PIM1, KLHL41, WNT4, ENO3, PLAC1, MATR3, OSBPL11, TNXB, ID4, OASL, OAS2, PART1, RTP4, MBOAT2, DUSP13B, DBH, ACTC1, JUNB, LPCAT3,
MYOZ1, CDKN1B, BMP7, XPO1, GALNT6, NR3C1, KRTAP1-3, NR1H4, TCF4, BCL3, VWA5A, TDRD12, AP1M2, ATP2A1, PCMTD2, CYP2F1, CDH6, NSUN6, SELENBP1, TRPA1, MYH3, GSTZ1, ZMYM2, GPX2, HERC5,
CASQ2, NFE2L3, TTC12, SINHCAF, MYL3, SLC6A12, MYH8, TTN, KCTD14, MCRS1, MAP3K1, KLF4, POF1B, NCSTN, PCBP2, MICU2, PTGER1, STARD5, DEDD, XIC, HIVEP2, RYR1, CCT4, ACTA1, STATH,
KSR1, NRAP, EPHB3, YWHAZ, MRAS, UBFD1, TUFT1, TCHH, EGF, FAM182A, KAZN, PPP2R3A, APBB2, SLC18A2, CLGN, SUCLA2, VLDLR, SLC29A3, CLCA2, SOCS1, OAS1, PGF, NKX2-5, SASH1, HK2,
TNNC2, RPS6KA4, XAF1, DGCR11, SLC39A2, TCAP, MORC3, TCF20, RPN2, TJP2, SLC2A9, LRIF1, MUC5AC, NEBL, SEPHS1, APOL6, NNAT, RAB15, KDM5C, NALF2, STRA6, BMPR2, CDC5L, SNAP91, RASAL1,
THNSL2, MRPL40, FKBPL, FARP1, TBL1XR1, SP100, TG, MAGEC2, DENND6B, NUP85, GYPE, PKNOX1, IFI16, IFI44L, ADGRE1, TENM1, ADD3, TERF1, SLC48A1, IMPA2, ALOX15, CD1D, ZNF205, CEMIP, NOS1AP,
DCUN1D1, CNOT2, GHRH, PCNT, PAK1, ARHGAP29, LY6E, PPP1R2, INA, PSMC1, SMC2, IFI35, CBFA2T2, CRYAA, NPR1, ERBB4, TENM3, TDRD7, PDHX, HIC2, TBC1D4, TNNI2, CKAP2, IFIT3, RNF128,
SLC66A1, CLEC2B, AGPAT1, YBX3, MAGEF1, PSMD4, LIPE, IL6, SLC2A1, ATP12A, NDUFB2-AS1, DDX27, COL4A2, IFRD2, PRRG4, PARP3, KIT, MRPL36, DNMT3B

Decreased expression (310):
CD40, DYNLT3, RPS4Y1, INPP4B, RASSF2, P4HTM, ACAA1, CCNB2, IARS2, MRPS16, ZNF132, VPREB3, AURKC, SLC1A1, VDAC2, ART4, USP7, ADH5, OXA1L, NKX3-2, ZNF586, PDE4B, FH, GHRHR, NCF4,
MAGEB3, MDH2, JMJD6, NPY1R, CR2, CDC20, GNA15, GPX5, IL21R, GNPAT, RBM34, HPS6, GPX1, SCRG1, CLEC2D, PLCG2, LSAMP, CMKLR1, SHISAL1, E2F2, BCL2A1, SMPDL3B, CCDC68, IQGAP2, UNC119,
ARHGAP35, MMP20, PAX5, WASHC4, CSPG4, GP9, CYB5R2, GRHPR, RANBP2, CENPBD2P, MTOR, SPIB, TOX, DAD1, RGP1, FGFR2, NDP, TNFRSF14, PLXNB3, CDK2AP1, TEX11, ZNF385D, MICALL2, CHMP2A, ZSCAN5A,
KLHL25, LHFPL2, SERPINB1, DRD3, ROR1, MPST, MAMLD1, SPHK2, UQCRH, PCNA, VTN, FN3K, PAIP1, SEC11A, TBP, ZNF141, GPM6B, CCDC70, ANKRD27, NFASC, CDV3, RARRES2, EBI3, NDST2, MTARC2,
NCAN, NPY2R, STK17A, EOLA2-DT, NR5A2, NT5E, LHX2, RAB35, ZNF365, MT2A, GPC4, PPY, GPX7, NUDT2, METAP1, TTTY15, SLC5A4, CFHR2, IL12RB2, NDUFA10, AMBP, SLC24A3, HRH3, VSIG4, APOC3,
SLC6A16, ADNP2, SYT11, IER5, FAM149B1, GJB1, NPR2, GJC1, GALNT1, NME3, THAP11, EOLA2, UBN1, RNF38, CTRC, BAHCC1, TRAPPC12, MAT1A, VAMP2, ZNF606, BLTP1, MYCT1, ACVR2B-AS1, ANO3, SEC14L4,
GAPDHS, MIR9-1HG, APC, ZNF292, RPS26, TST, NUDT13, BLK, SAMSN1, DDX3Y, TACC1, MRPS30, FKRP, TUBB4A, RPS2, OR7C1, RPS25, CTPS2, RBMXL2, EOLA1, TOMM20, SEMA6D, MRPL20, G6PC1, ST8SIA1,
LYL1, PLG, PDE6A, ITGA10, ANG, ZNF671, GOLGA4, BFSP2, PPARA, CD80, TAF12, TIMM17A, APOC2, THAP3, IRGC, FTH1, KCNIP1, MRM3, JAM2, ST8SIA3, GFOD2, GPR20, CLIP2, EDF1, CEACAM1,
PLA2G1B, HCN4, LYZL6, MS4A1, SEPHS2, SIPA1L1, PCDHA6, F13B, HIGD1A, NAP1L1, KLRG1, RPL19, MEGF8, CCL4, SAP30, ANKRD40CL, HTATIP2, SLC12A4, SLC30A10, PPP3CC, IL12RB1, CFHR5, RFC1, RPL13A, KLRD1,
CNR1, MST1R, LGSN, NGDN, ZNF362, UGT2B17, MT1E, CHRNB3, EEF1A2, LINC00115, TEK, GUCY1A2, OLIG2, DMC1, HIVEP3, PAX3, ARSJ, GALR1, IDH3B, ARHGAP21, ZNF254, CYRIA, AMT, ACRV1, ITIH3,
ADAMTS20, CNTN6, ITPRID2, PLEKHO2, SDHA, PMP2, ZNF134, ADRA1B, ABCB11, CLTA, MYEF2, HLA-F-AS1, STAG3, BTK, DNAJC9, CLPS, TMPRSS4, PRDM14, PLCE1, GABRG3, DRD4, DNAJC4, AHCTF1, FRAS1, CCDC144A,
ZFY, C2CD2, C5AR2, FGD1, RETSAT, LECT2, ZSWIM8, PRKD1, RBM4B, TRIM5, OR12D2, KCNQ2, PSORS1C1, ZNF814, SLITRK3, LRRFIP2, STEAP1B, FGL1, FBXW11, C11orf24, RPL4, EIF1AY, KIAA0753, SLC14A2, MFF,
XKR8, ACIN1, GUCA2B, SLC1A3, P3H3, OR2J2, CHST8, SLITRK2, REPIN1, CD37
